# BRD-K05562558_-666_HA1E_6.0_h_10.0_um

Organism: Homo sapiens
Source: Harmonizome dataset LINCS L1000 CMAP Signatures of Differentially Expressed Genes for Small Molecules
Set type: small molecule perturbation
Association: gene-small molecule associations by differential expression of gene following small molecule perturbation
Measurement: gene expression by L1000 assay

Increased expression (49):
GCLM PLIN2 OXTR SCGB2A2 AKR1C1 DRAM1 CA2 SLC39A8 IL32 ME1 MS4A6A TXNRD1 AKR1C3 NFE2 NQO1 PHACTR2 TUSC3 H1-2 SGK1 PCLAF HACD1 CLIC4 ALOX5AP CRABP1 HTATIP2
TTC39A AKR1C2 SPARC TFPI C14orf132 MLLT11 HSD17B11 NEFL SLC1A1 ABAT NEFM MAP7 SLC38A1 HK1 CBR1 1060P11.3 HMOX1 TXN IGFBP6 RHOB DAB2 IRS2 FHL1 TCAF1

Decreased expression (38):
CHST1 ADGRG2 PLAU CHRDL1 STC1 MAPKAPK5 SLIT2 DDX10 PCSK1 MAGEA6 NAT1 SFRP1 IKZF1 AHNAK2 DDX3Y OLFM4 TCN1 CASP7 ZNF264 RPS5 EFEMP1 MUC16 CYTH1 CFLAR CHL1
NR1H2 ZNF586 TNFAIP3 LCN2 PLAAT4 ERAP1 KRT81 C7 TGFBR2 RPS4Y1 FGFR3 MDK MAGEA3
